Organism: Homo sapiens
Source: Harmonizome dataset Tahoe Therapeutics Tahoe 100M Perturbation Atlas
Set type: drug perturbation
Association: gene-drug perturbation associations by differential expression of gene following drug perturbation
Measurement: gene expression by RNA-seq

Increased expression (100):
IGFBP3, PLOD2, FN1, FTH1, EXT1, PSD3, NKAIN3, CD44, VIM, ZBTB20, ENO1, TIMP3, GBE1, TPM4, STAT1, MYH9, INHBA, SERPINE1, PARP14, TMSB4X, IFI6, CTSB, FBN1, GOLGB1, IGFBP7,
LDHA, PDLIM5, HSP90AB1, EEF2, SP100, CANX, ALCAM, AHNAK, MBNL1, ATP2B4, SAMD9, DPYSL3, LRRFIP1, ST3GAL1, PLEC, VCL, NPM1, CALR, NFATC2, STC1, B2M, WWTR1, HDAC9, ATXN1, COL1A1,
RIGI, ERRFI1, LGALS1, EIF1, YWHAZ, IL6, SFTPA2, MICAL2, ZBTB38, PPP1R15A, HSP90AA1, LPP, LTBP1, CALD1, COL3A1, APP, PLSCR1, EIF2AK2, GLIS3, ASPH, NAV1, FAM107B, MAGI2, MAP1B, MX2,
PALLD, MT2A, KLF6, OSMR, ATF4, CFB, HSPA8, LHFPL2, CNTN5, RPS3, HLA-E, PDIA5, ITGA2, RACK1, RPL26, IFIT3, VPS13B, AKAP9, HLA-B, MLF1, RPS8, MYL6, IFITM3, KIAA1217, IFI44L

Decreased expression (100):
- NDRG1 (N-myc downstream regulated 1)
- CADM1 (cell adhesion molecule 1)
- ATP13A3 (ATPase 13A3)
- HSPA5 (heat shock protein family A (Hsp70) member 5)
- TRIO (trio Rho guanine nucleotide exchange factor)
- UBR5 (ubiquitin protein ligase E3 component n-recognin 5)
- PABPC1 (poly(A) binding protein cytoplasmic 1)
- GAPDH (glyceraldehyde-3-phosphate dehydrogenase)
- PDE10A (phosphodiesterase 10A)
- TSC22D2 (TSC22 domain family member 2)
- ZNF292 (zinc finger protein 292)
- QKI (QKI, KH domain containing RNA binding)
- KMT2E (lysine methyltransferase 2E (inactive))
- ERO1A (endoplasmic reticulum oxidoreductase 1 alpha)
- USP3 (ubiquitin specific peptidase 3)
- NAMPT (nicotinamide phosphoribosyltransferase)
- SPOCK1 (SPARC (osteonectin), cwcv and kazal like domains proteoglycan 1)
- TRAM1 (translocation associated membrane protein 1)
- SPAG9 (sperm associated antigen 9)
- TFG (trafficking from ER to golgi regulator)
- RBPJ (recombination signal binding protein for immunoglobulin kappa J region)
- ZFAND3 (zinc finger AN1-type containing 3)
- GOLGA4 (golgin A4)
- SETD5 (SET domain containing 5)
- COL7A1 (collagen type VII alpha 1 chain)
- KCNMA1 (potassium calcium-activated channel subfamily M alpha 1)
- WSB1 (WD repeat and SOCS box containing 1)
- COL6A1 (collagen type VI alpha 1 chain)
- POSTN (periostin)
- RYBP (RING1 and YY1 binding protein)
- ELL2 (elongation factor for RNA polymerase II 2)
- UBA6 (ubiquitin like modifier activating enzyme 6)
- ADAM9 (ADAM metallopeptidase domain 9)
- MARCHF6 (membrane associated ring-CH-type finger 6)
- RNF145 (ring finger protein 145)
- ADAMTS6 (ADAM metallopeptidase with thrombospondin type 1 motif 6)
- PDE8A (phosphodiesterase 8A)
- NPEPPS (aminopeptidase puromycin sensitive)
- RTN4 (reticulon 4)
- HMGA1 (high mobility group AT-hook 1)
- RHEB (Ras homolog, mTORC1 binding)
- DYRK1A (dual specificity tyrosine phosphorylation regulated kinase 1A)
- UGCG (UDP-glucose ceramide glucosyltransferase)
- ANKRD11 (ankyrin repeat domain 11)
- RLF (RLF zinc finger)
- COPA (coat protein complex I subunit alpha)
- HELZ (helicase with zinc finger)
- RAB6A (RAB6A, member RAS oncogene family)
- SLC39A14 (solute carrier family 39 member 14)
- RBM39 (RNA binding motif protein 39)
- GARS1 (glycyl-tRNA synthetase 1)
- CLINT1 (clathrin interactor 1)
- CD109 (CD109 molecule)
- COL6A3 (collagen type VI alpha 3 chain)
- TNFRSF10B (TNF receptor superfamily member 10b)
- ADAM17 (ADAM metallopeptidase domain 17)
- PFKFB4 (6-phosphofructo-2-kinase/fructose-2,6-biphosphatase 4)
- HILPDA (hypoxia inducible lipid droplet associated)
- PTK2 (protein tyrosine kinase 2)
- P4HB (prolyl 4-hydroxylase subunit beta)
- FOXJ3 (forkhead box J3)
- P4HA1 (prolyl 4-hydroxylase subunit alpha 1)
- EPS8 (EGFR pathway substrate 8, signaling adaptor)
- RERE (arginine-glutamic acid dipeptide repeats)
- CDH13 (cadherin 13)
- TENT4A (terminal nucleotidyltransferase 4A)
- AZIN1 (antizyme inhibitor 1)
- RAB1A (RAB1A, member RAS oncogene family)
- CAMTA1 (calmodulin binding transcription activator 1)
- SEPTIN7 (septin 7)
- LOX (lysyl oxidase)
- MRPS6 (mitochondrial ribosomal protein S6)
- GNAS (GNAS complex locus)
- CCNL1 (cyclin L1)
- JARID2 (jumonji and AT-rich interaction domain containing 2)
- SRP54 (signal recognition particle 54)
- PFN1 (profilin 1)
- REV3L (REV3 like, DNA directed polymerase zeta catalytic subunit)
- HP1BP3 (heterochromatin protein 1 binding protein 3)
- TMEM165 (transmembrane protein 165)
- PRRC1 (proline rich coiled-coil 1)
- IER3 (immediate early response 3)
- PTP4A2 (protein tyrosine phosphatase 4A2)
- LMAN1 (lectin, mannose binding 1)
- MKLN1 (muskelin 1)
- PPP2R2A (protein phosphatase 2 regulatory subunit Balpha)
- COPB2 (coat protein complex I subunit beta 2)
- RYK (receptor like tyrosine kinase)
- KCTD9 (potassium channel tetramerization domain containing 9)
- KDM3A (lysine demethylase 3A)
- MATR3 (matrin 3)
- HOOK2 (hook microtubule tethering protein 2)
- ACSL3 (acyl-CoA synthetase long chain family member 3)
- WAC (WW domain containing adaptor with coiled-coil)
- RASA2 (RAS p21 protein activator 2)
- HMGCS1 (3-hydroxy-3-methylglutaryl-CoA synthase 1)
- COL6A2 (collagen type VI alpha 2 chain)
- KHDRBS3 (KH RNA binding domain containing, signal transduction associated 3)
- PTPRJ (protein tyrosine phosphatase receptor type J)
- SQLE (squalene epoxidase)

Set: RMC-6236_HS-578T
RMC-6236 perturbation in HS-578T cell line (Tahoe Therapeutics)
